MAP3K7 knockdown 96h MCF7
Homo sapiens, Enrichr library L1000 Kinase and GPCR Perturbations

Set type: genes differentially expressed after knockdown, knockout, mutation or overexpression of the named gene
Resource: https://clue.io/

Up-regulated or higher (300):
PCBP3, BRD7P3, PRAMEF10, OBP2A, TMEM74B, POU2F2, KRT19P2, CELA3A, ZNF710, TBR1, DTNB, FRMD1, CRIM1, RPH3AL, NAV3, RGSL1, SLC6A4, WNT4, REG1CP, DRD4, CARD14, LOC100131825, ESRRA, DCC, LZTR1,
ZNF484, CHAT, NXPH4, MC5R, RHEB, PSG2, CTRL, CABP5, GPR176, GML, ROR1, CDKN2D, SIPA1L3, CTAGE11P, PPIEL, LINC00474, SPR, ASIP, LOC51145, WFDC8, LINC01587, CEP43, ARR3, UBC, DLEC1,
NYX, RBMXL2, OR7A5, TBXA2R, PEAK1, CNTN5, VPS13C, SPINT3, MFAP3L, LRIF1, VPS33A, ZIM2, SLC9A5, ST20, SLC24A1, GPR52, MEAK7, NFATC1, NR2C1, FOXN3-AS2, SLIT3, HYDIN, OTUD7B, GUCY1A2, CCDC9,
NEK1, SLC15A1, PLA2G1B, MAP2K6, MUC8, MIR600HG, NTN3, MAP3K19, GTPBP1, CELP, LONRF3, DIPK2B, CELA2B, PACC1, AIRE, GRM6, NR1H4, PLPPR3, ADCYAP1R1, CCDC85C, CTNNA3, SLC14A2, PSG1, SARDH, CROCCP3,
SCTR, AOC4P, SCAND2P, MIER2, GOLGA6A, GABRR2, MAPRE3, C11orf21, LTB4R2, GM2A, RNF6, ZNF384, SCGN, PTCH2, CAMKMT, CLPS, HTR1A, ASB7, SSTR2, ZFP2, NPVF, PLD2, FN3K, KRT37, SNTG2,
TTC13, NPAP1, HCRT, FOXE3, ASB4, SEMA4F, UBE3A, CFAP74, SLC5A7, TPT1, FEZ2, CELA3B, LOC100128640, GSTT4, APC2, PNLIPRP1, CTRB2, ASIC3, APBA3, DNAJA4, EML2, HMGXB3, KCNQ3, PRRG1, ANP32CP,
GLI1, OR2H2, RARB, MLLT10, ADCY8, ATP8B3, USH2A, LINC00328, RNF185, YWHAH-AS1, ITGB3, PRPS1L1, PCYT1A, OR1A1, CTRC, MAPK8IP2, SLC2A1, STAM2, PROP1, NKX2-8, CRISP1, HSPA1L, SPTBN5, PLEKHA4, GPR12,
LRIT1, DNAH17, SLC12A4, KLF8, EMID1, SYNGR4, CD8B, LINC00472, BAIAP3, CCDC57, EML3, SCNN1D, RBBP9, AGRP, OGFOD2, CHST8, UCP3, MUS81, CADM3, CHRNB4, CIITA, SEMA6C, CPA2, ROS1, RIMS1,
ATP11A, HOXA6, APBB1, TRIM46, PCDH1, FOXB1, FAM182A, MINDY2, TIAM2, SMIM2, EDDM3A, SOHLH2, NACA, CNNM4, HRH2, TECTA, MCF2L-AS1, BMP8A, PRO2012, KCNA2, UBE2D4, ROBO4, FBRS, ZBED4, RHPN1-AS1,
MAP4K5, POLR2A, TBCCD1, VPS53, ZNF132, DNAAF8, PDIA2, ACE, INPP4A, TEX15, TSPAN32, TTLL1, GPATCH4, TAAR3P, TLL2, OSGIN2, FAM182B, DOCK9, FSCN2, ADCY9, MIA2, GABRQ, AKIRIN2-AS1, MEGF6, RCE1,
DNAH6, TMC7, KLHL29, SLC25A6, GPX5, SLC8A2, WNT6, NCKIPSD, ACR, PPEF2, ZFHX2, ARHGAP24, MVK, KRT35, RASGRF1, KIR2DL2, TAS2R9, CLCN4, LINC01558, RBM12B-AS1, POFUT2, NAA40, MYO15B, MORC1, MAP1A,
BAIAP2L2, TRPM2, NF2, SCIN, SSX7, GHRHR, SEPTIN11, TCL6, RRN3P1, NTN1, CRYBA1, LCT, USH1C, ATP12A, ZNF552, PKNOX1, TBX19, IFNA16, GPR32, LUZP4, OR1G1, MAMLD1, PIWIL1, DNAJC28, CDH20

Down-regulated or lower (300):
LOC441601, PRDM5, CSF2RA, PIN1P1, S100G, TBX4, RFC1, CDKL5, POM121L2, ATAD5, NUP85, ALKBH4, GPR75, SLC24A2, CYP11B1, OR6A2, SLC34A1, ZNF682, NGB, RPL18, FETUB, PKD1L1-AS1, TRPM1, EPM2A, ID2B,
MGC4859, ADRA1A, MINAR1, ZNF80, SPIN2A, PDE6H, FGF22, IFNW1, PRND, GALNT8, HNRNPA2B1, KIAA0087, MCF2, KRTAP9-9, LOC100287483, RPS6, GNAT2, QPCTL, ABL2, PPP1R3A, DBT, LILRP2, SMCP, PTPRJ, ADAMTS6,
AKT1, SLC25A5, KLF17P1, OR2B6, ULK4, EPO, LOC440792, CTAGE1, PHF24, TAF7L, H4C6, ODAD2, KIAA0319, GJA9, YIPF1, PRAMEF12, NSUN7, FSCN3, CACNG5, ZNF214, NCR1, PFKFB4, INPP5B, LRTM1, MTMR10,
ZNF407, KYAT1, ZNF350, DCAF1, GAD2, INVS, MBD2, MCHR1, TAF1, DMPK, APOL5, NT5M, KNL1, MTMR7, NOX3, KIF20B, ZIC4, PEF1, TCP11, RPL23, MBOAT7, LMAN1L, MYF5, HECW1, PCDHA6,
MATN1, HRH3, RARS2, SPATA31F2P, ATPAF2, PRKACA, PYGO1, NEU3, HTR3B, FLJ13224, IFNA1, SYPL1, TOP3A, C14orf93, KRTAP2-4, PRKACG, IGH, GRM7, FBXW10B, PCDHGA11, OCM2, BMP10, COL19A1, EEF1B2, HHLA1,
GALR1, PDE1B, PRRG3, MGAT5, WDR76, IKZF1, OR3A3, HCG4B, MGC13053, TADA2A, IL36A, GRM5, RPS3A, SYN3, GGA3, CLSPN, ADPRH, H2BC5, PIK3R5, TEX13B, GK2, PIN4, HOXB8, NPHP1, LOC100505960,
USP27X, OR7E87P, ZNF613, OR12D3, OR3A2, SPO11, GLRA3, HS3ST3B1, PPIA, GGCT, PRDM9, CNGB1, ZFR2, PAOX, IL25, ZNF81, RPL13A, ATXN3L, CASP2, VENTXP1, INSL5, KDELR2, SMG7-AS1, MYO3A, MAML3,
PMS2P4, LDB3, BRAP, SLC28A2, RPS4Y1, TBL1Y, TEC, INE1, CADPS, LCOR, ZNHIT3, FAM135A, GRIK3, TDRKH, SPICE1, LOC729164, CYP2U1, PCDH11X, E2F2, UCP1, GCM2, MAP2K7, PCDH11Y, CDK3, HMGB1,
CREG1, PVT1, SENP3, CD24, AGBL3, EDRF1, ALX3, ADAMTSL4, GAPDH, MYEF2, SOX5, RORB, OR10H2, OSBPL7, PCDHB17P, OR7A10, HNRNPA3P1, IFT74, H2AP, VAMP7, EDA, DMC1, POU3F4, CYP21A2, TACR1,
USP22, MIR622, HCN4, BPESC1, SOX1, CCDC87, TEX13A, TTTY2, OR11A1, FLJ21369, CFAP46, CLDN14, FAM106A, GPR21, TSBP1, PIK3CG, RECQL5, TEDAR, PRDM1, ZNF460, POLDIP3, CYLC2, CRX, NAA11, KCNAB3,
OR10H3, MROH7, TAS2R8, ZNF157, ZNF280B, SEC14L3, SIGLEC9, RBP3, SLC19A4P, KIF24, PRY, H2BC17, ACRV1, TEX12, GPR45, MTOR, SYNPO2L, TNP2, SLC66A3, ZNF362, KCNV1, PURG, ZNF771, RPL28, SLITRK2,
NUP88, EEF2, TM9SF3, RPS28, GALR2, PDHA2, TRMT44, HOXB1, BFSP2, ZNF614, CC2D1A, MTRF1L, UBE2A, MTNR1B, RPL5, KIR2DL4, ERC1, FGF6, OR3A1, GPR107, MSH4, KLHL22, PIK3C3, MAU2, RFX1
